DANCR-ASO_G0226950_04-DEGs
Homo sapiens, Enrichr library FANTOM6 lncRNA KD DEGs

Set type: genes differentially expressed after knockdown, knockout, mutation or overexpression of the named gene
Resource: https://fantom.gsc.riken.jp/6/

Up-regulated or higher (38):
- ADAMTS5 (ADAM metallopeptidase with thrombospondin type 1 motif 5)
- ALDH1A1 (aldehyde dehydrogenase 1 family member A1)
- AMIGO2 (adhesion molecule with Ig like domain 2)
- ANKRD1 (ankyrin repeat domain 1)
- ARRDC4 (arrestin domain containing 4)
- CEBPD (CCAAT enhancer binding protein delta)
- CPA4 (carboxypeptidase A4)
- CRISPLD2 (cysteine rich secretory protein LCCL domain containing 2)
- EDN1 (endothelin 1)
- GAA (alpha glucosidase)
- GABARAPL1 (GABA type A receptor associated protein like 1)
- GFRA1 (GDNF family receptor alpha 1)
- KCNH1 (potassium voltage-gated channel subfamily H member 1)
- LBH (LBH regulator of Wnt signaling pathway)
- LINC00578 (long independently transcribed non-coding RNA 578)
- LMCD1 (LIM and cysteine rich domains 1)
- LYNX1 (Ly6/neurotoxin 1)
- MAF (MAF bZIP transcription factor)
- MASP1 (MBL associated serine protease 1)
- MIR1915 (microRNA 1915)
- MIR1915HG (MIR1915 host gene)
- OLR1 (oxidized low density lipoprotein receptor 1)
- PCDH10 (protocadherin 10)
- PLPPR4 (phospholipid phosphatase related 4)
- PPME1 (protein phosphatase methylesterase 1)
- PRICKLE1 (prickle planar cell polarity protein 1)
- RAB11FIP1 (RAB11 family interacting protein 1)
- REEP6 (receptor accessory protein 6)
- SBF2-AS1 (SBF2 antisense RNA 1)
- SLC40A1 (solute carrier family 40 member 1)
- SNAPC1 (small nuclear RNA activating complex polypeptide 1)
- SOX4 (SRY-box transcription factor 4)
- SUGCT (succinyl-CoA:glutarate-CoA transferase)
- SULF2 (sulfatase 2)
- SYNPO2 (synaptopodin 2)
- TGFB2 (transforming growth factor beta 2)
- TUFT1 (tuftelin 1)
- WNT2 (Wnt family member 2)

Down-regulated or lower (20):
AKAP1, BRCA1, CBY1, CPLANE1, CPPED1, DLL4, DUS2, ELOVL2, ELP2, FGFR1, LINC00960, ME3, NAE1, RAI14, RFX8, RPA1, SLC19A1, SYT14, TRIM33, ZNF346
